# CPC006 SW948 6H-compound 58-88.8

Organism: Homo sapiens
Source: Enrichr library LINCS L1000 Chem Pert
Set type: genes differentially expressed after treatment with a drug or compound
Resource: https://clue.io/

Up-regulated or higher (78):
- CCND1 (cyclin D1)
- TANC2 (tetratricopeptide repeat, ankyrin repeat and coiled-coil containing 2)
- ZNF79 (zinc finger protein 79)
- GYG2 (glycogenin 2)
- CILP (cartilage intermediate layer protein)
- NEU2 (neuraminidase 2)
- COCH (cochlin)
- PDLIM4 (PDZ and LIM domain 4)
- POU3F2 (POU class 3 homeobox 2)
- CDK10 (cyclin dependent kinase 10)
- THRA (thyroid hormone receptor alpha)
- OGFOD1 (2-oxoglutarate and iron dependent oxygenase domain containing 1)
- P2RY2 (purinergic receptor P2Y2)
- MEIS3P1 (Meis homeobox 3 pseudogene 1)
- KAZALD1 (Kazal type serine peptidase inhibitor domain 1)
- CFAP68 (cilia and flagella associated protein 68)
- PDE4DIP (phosphodiesterase 4D interacting protein)
- KRT5 (keratin 5)
- ITCH (itchy E3 ubiquitin protein ligase)
- SHTN1 (shootin 1)
- NR0B2 (nuclear receptor subfamily 0 group B member 2)
- GFUS (GDP-L-fucose synthase)
- ITPR1 (inositol 1,4,5-trisphosphate receptor type 1)
- PPFIBP2 (PPFIB scaffold protein 2)
- PRPF4 (pre-mRNA splicing tri-snRNP complex factor PRPF4)
- KDM5B (lysine demethylase 5B)
- RBCK1 (RANBP2-type and C3HC4-type zinc finger containing 1)
- HUS1 (HUS1 checkpoint clamp component)
- ZNHIT3 (zinc finger HIT-type containing 3)
- CBLL1 (Cbl proto-oncogene like 1)
- OAT (ornithine aminotransferase)
- EPS15 (epidermal growth factor receptor pathway substrate 15)
- HNRNPH2 (heterogeneous nuclear ribonucleoprotein H2)
- ING1 (inhibitor of growth family member 1)
- ITPKC (inositol-trisphosphate 3-kinase C)
- DOCK6 (dedicator of cytokinesis 6)
- PATJ (PATJ crumbs cell polarity complex component)
- NBR1 (NBR1 autophagy cargo receptor)
- RTN3 (reticulon 3)
- EHD2 (EH domain containing 2)
- ULK2 (unc-51 like autophagy activating kinase 2)
- IL12A (interleukin 12A)
- PPIA (peptidylprolyl isomerase A)
- IFT81 (intraflagellar transport 81)
- ZNHIT6 (zinc finger HIT-type containing 6)
- IGHMBP2 (immunoglobulin mu DNA binding protein 2)
- ARID3B (AT-rich interaction domain 3B)
- PPBP (pro-platelet basic protein)
- ACAA2 (acetyl-CoA acyltransferase 2)
- PWP1 (PWP1 homolog, endonuclein)
- TAPBPL (TAP binding protein like)
- KCNJ12 (potassium inwardly rectifying channel subfamily J member 12)
- ORC1 (origin recognition complex subunit 1)
- P2RY14 (purinergic receptor P2Y14)
- ZNF783 (zinc finger protein 783)
- COPZ1 (coat protein complex I subunit zeta 1)
- ITGA2B (integrin subunit alpha 2b)
- ZNHIT2 (zinc finger HIT-type containing 2)
- ALG12 (ALG12 alpha-1,6-mannosyltransferase)
- ECEL1 (endothelin converting enzyme like 1)
- UBR7 (ubiquitin protein ligase E3 component n-recognin 7)
- KRT4 (keratin 4)
- PLCE1 (phospholipase C epsilon 1)
- HTR5A (5-hydroxytryptamine receptor 5A)
- NCR3 (natural cytotoxicity triggering receptor 3)
- LDB3 (LIM domain binding 3)
- LRPAP1 (LDL receptor related protein associated protein 1)
- IL16 (interleukin 16)
- EXT1 (exostosin glycosyltransferase 1)
- INF2 (inverted formin 2)
- TALDO1 (transaldolase 1)
- IFI44 (interferon induced protein 44)
- PACC1 (proton activated chloride channel 1)
- ITGB1BP1 (integrin subunit beta 1 binding protein 1)
- CADM4 (cell adhesion molecule 4)
- PLIN3 (perilipin 3)
- PIGF (phosphatidylinositol glycan anchor biosynthesis class F)
- CUL4B (cullin 4B)

Down-regulated or lower (33):
- CCL5 (C-C motif chemokine ligand 5)
- DKC1 (dyskerin pseudouridine synthase 1)
- ACO2 (aconitase 2)
- ETHE1 (ETHE1 persulfide dioxygenase)
- C6orf62 (chromosome 6 open reading frame 62)
- ACADL (acyl-CoA dehydrogenase long chain)
- CDT1 (chromatin licensing and DNA replication factor 1)
- ESRRA (estrogen related receptor alpha)
- ATP6V1D (ATPase H+ transporting V1 subunit D)
- CIB2 (calcium and integrin binding family member 2)
- BMP2K (BMP2 inducible kinase)
- BBX (BBX high mobility group box domain containing)
- LINC00472 (long independently transcribed non-coding RNA 472)
- ANKRD36BP2 (ankyrin repeat domain 36B pseudogene 2)
- CLDN18 (claudin 18)
- BDH2 (3-hydroxybutyrate dehydrogenase 2)
- ABCA5 (ATP binding cassette subfamily A member 5)
- DNTTIP2 (deoxynucleotidyltransferase terminal interacting protein 2)
- ABHD5 (abhydrolase domain containing 5, lysophosphatidic acid acyltransferase)
- CEP135 (centrosomal protein 135)
- GDI2 (GDP dissociation inhibitor 2)
- EIF4B (eukaryotic translation initiation factor 4B)
- BNC2 (basonuclin zinc finger protein 2)
- GTSE1 (G2 and S-phase expressed 1)
- ADCK2 (aarF domain containing kinase 2)
- NOP14-AS1 (NOP14 antisense RNA 1)
- NRG1 (neuregulin 1)
- AAK1 (AP2 associated kinase 1)
- TLCD3A (TLC domain containing 3A)
- ARID1A (AT-rich interaction domain 1A)
- ARPP19 (cAMP regulated phosphoprotein 19)
- ADM (adrenomedullin)
- EHMT1 (euchromatic histone lysine methyltransferase 1)
